# CPC006 HT29 6H-sb 216763-10.0

Organism: Homo sapiens
Source: Enrichr library LINCS L1000 Chem Pert
Set type: genes differentially expressed after treatment with a drug or compound
Resource: https://clue.io/

Up-regulated or higher (26):
- ADH5 (alcohol dehydrogenase 5 (class III), chi polypeptide)
- ANKEF1 (ankyrin repeat and EF-hand domain containing 1)
- ATP2B1 (ATPase plasma membrane Ca2+ transporting 1)
- BSPRY (B-box and SPRY domain containing)
- CPS1 (carbamoyl-phosphate synthase 1)
- DDX49 (DEAD-box helicase 49)
- DNAJC24 (DnaJ heat shock protein family (Hsp40) member C24)
- DSN1 (DSN1 component of MIS12 kinetochore complex)
- EML3 (EMAP like 3)
- ESR1 (estrogen receptor 1)
- FAM149B1 (family with sequence similarity 149 member B1)
- FN1 (fibronectin 1)
- FRS3 (fibroblast growth factor receptor substrate 3)
- HOMER2 (homer scaffold protein 2)
- HS3ST1 (heparan sulfate-glucosamine 3-sulfotransferase 1)
- KCNA2 (potassium voltage-gated channel subfamily A member 2)
- NCK2 (NCK adaptor protein 2)
- NPC1 (NPC intracellular cholesterol transporter 1)
- NR4A2 (nuclear receptor subfamily 4 group A member 2)
- PPARG (peroxisome proliferator activated receptor gamma)
- RXYLT1 (ribitol xylosyltransferase 1)
- SESN1 (sestrin 1)
- SH3BP5 (SH3 domain binding protein 5)
- SPEN (spen family transcriptional repressor)
- SUV39H1 (SUV39H1 histone lysine methyltransferase)
- TIMM9 (translocase of inner mitochondrial membrane 9)

Down-regulated or lower (39):
- AFF1 (ALF transcription elongation factor 1)
- CASKIN2 (CASK interacting protein 2)
- RABEPK (Rab9 effector protein with kelch motifs)
- ZNF232 (zinc finger protein 232)
- NTRK2 (neurotrophic receptor tyrosine kinase 2)
- MYO10 (myosin X)
- ANK2 (ankyrin 2)
- PKP3 (plakophilin 3)
- TP53BP1 (tumor protein p53 binding protein 1)
- ANXA2P2 (annexin A2 pseudogene 2)
- ITSN1 (intersectin 1)
- APIP (APAF1 interacting protein)
- EBP (EBP cholestenol delta-isomerase)
- MYDGF (myeloid derived growth factor)
- APOOL (apolipoprotein O like)
- RAB4A (RAB4A, member RAS oncogene family)
- CD6 (CD6 molecule)
- HK1 (hexokinase 1)
- CHD5 (chromodomain helicase DNA binding protein 5)
- NR1H2 (nuclear receptor subfamily 1 group H member 2)
- SHB (SH2 domain containing adaptor protein B)
- RECK (reversion inducing cysteine rich protein with kazal motifs)
- GPRASP3 (G protein-coupled receptor associated sorting protein family member 3)
- DUSP7 (dual specificity phosphatase 7)
- FST (follistatin)
- FDFT1 (farnesyl-diphosphate farnesyltransferase 1)
- CHKB (choline kinase beta)
- CAPN10 (calpain 10)
- WASF3 (WASP family member 3)
- DMAC2 (distal membrane arm assembly component 2)
- PLEKHH3 (pleckstrin homology, MyTH4 and FERM domain containing H3)
- CGREF1 (cell growth regulator with EF-hand domain 1)
- COQ8A (coenzyme Q8A)
- RAC2 (Rac family small GTPase 2)
- DIDO1 (death inducer-obliterator 1)
- ADCY9 (adenylate cyclase 9)
- ERC2-IT1 (ERC2 intronic transcript 1)
- CRYZ (crystallin zeta)
- SYNGR3 (synaptogyrin 3)
